Set: Perturb_6611_KD_FXR1_SRP113319
Species: Homo sapiens
Database: Harmonizome dataset PerturbAtlas Signatures of Differentially Expressed Genes for Gene Perturbations
Description: KD perturbation targeting FXR1 in H358 cell line (Study accession: SRP113319) (PerturbAtlas)
Set type: gene perturbation
Association: gene-gene perturbation associations by differential expression of gene A following perturbation of gene B
Measurement: gene expression by RNA-seq

Increased expression (100):
- SMAGP (small cell adhesion glycoprotein)
- GPA33 (glycoprotein A33)
- PRDM8 (PR/SET domain 8)
- SPHK1 (sphingosine kinase 1)
- TMC8 (transmembrane channel like 8)
- LEMD1 (LEM domain containing 1)
- FOXJ1 (forkhead box J1)
- PAEP (progestagen associated endometrial protein)
- PER1 (period circadian regulator 1)
- NKD2 (NKD inhibitor of Wnt signaling pathway 2)
- LCK (LCK proto-oncogene, Src family tyrosine kinase)
- PRSS22 (serine protease 22)
- PYGB (glycogen phosphorylase B)
- MMP14 (matrix metallopeptidase 14)
- CAMK2N1 (calcium/calmodulin dependent protein kinase II inhibitor 1)
- ARL4D (ARF like GTPase 4D)
- CDK15 (cyclin dependent kinase 15)
- AREG (amphiregulin)
- CD22 (CD22 molecule)
- TRAF1 (TNF receptor associated factor 1)
- SH3BGRL3 (SH3 domain binding glutamate rich protein like 3)
- SERPINE1 (serpin family E member 1)
- FOSL1 (FOS like 1, AP-1 transcription factor subunit)
- FAM43A (family with sequence similarity 43 member A)
- GDF15 (growth differentiation factor 15)
- BARX2 (BARX homeobox 2)
- VSIG10 (V-set and immunoglobulin domain containing 10)
- KRT81 (keratin 81)
- STMN3 (stathmin 3)
- DUSP5 (dual specificity phosphatase 5)
- MLPH (melanophilin)
- SOX21 (SRY-box transcription factor 21)
- ARHGDIB (Rho GDP dissociation inhibitor beta)
- TM4SF1 (transmembrane 4 L six family member 1)
- TMT1B (thiol methyltransferase 1B)
- EHD2 (EH domain containing 2)
- PIM1 (Pim-1 proto-oncogene, serine/threonine kinase)
- PLIN2 (perilipin 2)
- SACK1A (scaffolding CK1 anchoring protein A)
- MED20 (mediator complex subunit 20)
- LURAP1L (leucine rich adaptor protein 1 like)
- GPR35 (G protein-coupled receptor 35)
- NOS3 (nitric oxide synthase 3)
- KCNK6 (potassium two pore domain channel subfamily K member 6)
- HOPX (HOP homeobox)
- IGFBP7 (insulin like growth factor binding protein 7)
- PHLDA1 (pleckstrin homology like domain family A member 1)
- PLAU (plasminogen activator, urokinase)
- WNT7A (Wnt family member 7A)
- MRAP (melanocortin 2 receptor accessory protein)
- CPA4 (carboxypeptidase A4)
- KCNF1 (potassium voltage-gated channel modifier subfamily F member 1)
- CALB2 (calbindin 2)
- F2RL1 (F2R like trypsin receptor 1)
- IL20RB (interleukin 20 receptor subunit beta)
- KLK6 (kallikrein related peptidase 6)
- G0S2 (G0/G1 switch 2)
- KLF2 (KLF transcription factor 2)
- NR1D1 (nuclear receptor subfamily 1 group D member 1)
- PRR5L (proline rich 5 like)
- PITPNC1 (phosphatidylinositol transfer protein cytoplasmic 1)
- SEMA7A (semaphorin 7A (JohnMiltonHagen blood group))
- TMCC3 (transmembrane and coiled-coil domain family 3)
- KRT15 (keratin 15)
- PSG3 (pregnancy specific beta-1-glycoprotein 3)
- THEMIS2 (thymocyte selection associated family member 2)
- ME3 (malic enzyme 3)
- AXL (AXL receptor tyrosine kinase)
- KRT86 (keratin 86)
- ADAM8 (ADAM metallopeptidase domain 8)
- CHST3 (carbohydrate sulfotransferase 3)
- STING1 (stimulator of interferon response cGAMP interactor 1)
- SERPINB1 (serpin family B member 1)
- GALNT5 (polypeptide N-acetylgalactosaminyltransferase 5)
- H1-2 (H1.2 linker histone, cluster member)
- TGFB1I1 (transforming growth factor beta 1 induced transcript 1)
- CARD10 (caspase recruitment domain family member 10)
- IL4R (interleukin 4 receptor)
- RNF10 (ring finger protein 10)
- THEM5 (thioesterase superfamily member 5)
- MYADM (myeloid associated differentiation marker)
- WFDC3 (WAP four-disulfide core domain 3)
- ITGA10 (integrin subunit alpha 10)
- KLF4 (KLF transcription factor 4)
- MYEOV (myeloma overexpressed)
- CARD11 (caspase recruitment domain family member 11)
- MAPKAPK3 (MAPK activated protein kinase 3)
- MMP17 (matrix metallopeptidase 17)
- TPM2 (tropomyosin 2)
- RARG (retinoic acid receptor gamma)
- IFI27 (interferon alpha inducible protein 27)
- SH3KBP1 (SH3 domain containing kinase binding protein 1)
- PPARD (peroxisome proliferator activated receptor delta)
- C11orf68 (chromosome 11 open reading frame 68)
- HMGA1 (high mobility group AT-hook 1)
- FAM167A (family with sequence similarity 167 member A)
- PPP1R18 (protein phosphatase 1 regulatory subunit 18)
- KRT17 (keratin 17)
- SYTL3 (synaptotagmin like 3)
- C1orf116 (chromosome 1 open reading frame 116)

Decreased expression (100):
- NXPH4 (neurexophilin 4)
- FN1 (fibronectin 1)
- ATOH8 (atonal bHLH transcription factor 8)
- NLN (neurolysin)
- PIPOX (pipecolic acid and sarcosine oxidase)
- RAVER2 (ribonucleoprotein, PTB binding 2)
- SLPI (secretory leukocyte peptidase inhibitor)
- ADAM28 (ADAM metallopeptidase domain 28)
- GPNMB (glycoprotein nmb)
- HLA-DRA (major histocompatibility complex, class II, DR alpha)
- LAMP3 (lysosome associated membrane protein 3)
- PLXND1 (plexin D1)
- SLC7A5 (solute carrier family 7 member 5)
- DMBX1 (diencephalon/mesencephalon homeobox 1)
- TFRC (transferrin receptor)
- COL7A1 (collagen type VII alpha 1 chain)
- DNM1 (dynamin 1)
- SGPP2 (sphingosine-1-phosphate phosphatase 2)
- MUC5B (mucin 5B, oligomeric mucus/gel-forming)
- CACNA1H (calcium voltage-gated channel subunit alpha1 H)
- SARAF (store-operated calcium entry associated regulatory factor)
- LYNX1 (Ly6/neurotoxin 1)
- TNFAIP2 (TNF alpha induced protein 2)
- SUSD2 (sushi domain containing 2)
- CXCL8 (C-X-C motif chemokine ligand 8)
- CXCL2 (C-X-C motif chemokine ligand 2)
- CXCL1 (C-X-C motif chemokine ligand 1)
- SUCLA2 (succinate-CoA ligase ADP-forming subunit beta)
- GFPT2 (glutamine--fructose-6-phosphate transaminase 2)
- GNAO1 (G protein subunit alpha o1)
- DTX4 (deltex E3 ubiquitin ligase 4)
- ACKR3 (atypical chemokine receptor 3)
- LY6D (lymphocyte antigen 6 family member D)
- CDH11 (cadherin 11)
- CD74 (CD74 molecule)
- CEL (carboxyl ester lipase)
- ZC3H12A (zinc finger CCCH-type containing 12A)
- COL9A2 (collagen type IX alpha 2 chain)
- BEND3 (BEN domain containing 3)
- CYP4X1 (cytochrome P450 family 4 subfamily X member 1)
- FXR1 (FMR1 autosomal homolog 1)
- NRCAM (neuronal cell adhesion molecule)
- WWP2 (WW domain containing E3 ubiquitin protein ligase 2)
- GCGR (glucagon receptor)
- SRP9 (signal recognition particle 9)
- LCN2 (lipocalin 2)
- CANX (calnexin)
- MYH10 (myosin heavy chain 10)
- CPE (carboxypeptidase E)
- TTYH3 (tweety family member 3)
- CCL20 (C-C motif chemokine ligand 20)
- C3 (complement C3)
- CP (ceruloplasmin)
- ZNF704 (zinc finger protein 704)
- NFKBIA (NFKB inhibitor alpha)
- EHF (ETS homologous factor)
- CNN2 (calponin 2)
- MAN1A1 (mannosidase alpha class 1A member 1)
- MAP2K4 (mitogen-activated protein kinase kinase 4)
- SGK1 (serum/glucocorticoid regulated kinase 1)
- LYPD6B (LY6/PLAUR domain containing 6B)
- SYNPO (synaptopodin)
- ITGAV (integrin subunit alpha V)
- HLA-DRB1 (major histocompatibility complex, class II, DR beta 1)
- SLC2A6 (solute carrier family 2 member 6)
- RALBP1 (ralA binding protein 1)
- SHISAL1 (shisa like 1)
- TIMM17B (translocase of inner mitochondrial membrane 17B)
- FGFR3 (fibroblast growth factor receptor 3)
- HDAC4 (histone deacetylase 4)
- AFG3L2 (AFG3 like matrix AAA peptidase subunit 2)
- G6PD (glucose-6-phosphate dehydrogenase)
- SMAD6 (SMAD family member 6)
- CIITA (class II major histocompatibility complex transactivator)
- ID2 (inhibitor of DNA binding 2)
- TMT1A (thiol methyltransferase 1A)
- ZMPSTE24 (zinc metallopeptidase STE24)
- PARVB (parvin beta)
- NPNT (nephronectin)
- IL7R (interleukin 7 receptor)
- FTH1 (ferritin heavy chain 1)
- DCLK1 (doublecortin like kinase 1)
- CAPN13 (calpain 13)
- MAPK9 (mitogen-activated protein kinase 9)
- GJB2 (gap junction protein beta 2)
- PANX2 (pannexin 2)
- THBS1 (thrombospondin 1)
- CDCA7 (cell division cycle associated 7)
- LNPK (lunapark, ER junction formation factor)
- HS6ST1 (heparan sulfate 6-O-sulfotransferase 1)
- PRMT6 (protein arginine methyltransferase 6)
- MMP13 (matrix metallopeptidase 13)
- USP40 (ubiquitin specific peptidase 40)
- TMEM132A (transmembrane protein 132A)
- ZNF664 (zinc finger protein 664)
- MPG (N-methylpurine DNA glycosylase)
- ABCA12 (ATP binding cassette subfamily A member 12)
- PARN (poly(A)-specific ribonuclease)
- B4GALT4 (beta-1,4-galactosyltransferase 4)
- SPDEF (SAM pointed domain containing ETS transcription factor)
